Organism: Rattus norvegicus
Source: Enrichr library DrugMatrix
Set type: genes differentially expressed in rat or human cells and tissues after a compound
Resource: https://ntp.niehs.nih.gov/drugmatrix/

Up-regulated or higher (309):
A2m, Abca8a, Abcb11, Abcc6, Abhd14b, Acox1, Acox2, Acsl4, Adamts1, Adamtsl4, Adh4, Adtrp, Agxt2, Aif1, Akap6, Akap8l, Akr1a1, Akr1d1, Alad, Alb, Aldh6a1, Ang, Anpep, Aox1, Apcs,
Apoa1, Araf, Asgr2, Atp1b1, Atp5mc2, Baat, Babam2, Brd2, Bsg, Btf3, Btg2, Bzw1, C4bpa, C4bpb, C5h1orf210, C5l1, C9, Ca3, Ccs, Cd302, Cdc42, Churc1, Cib2, Clpx, Coa5,
Col18a1, Col6a1, Col6a3, Cope, Cops9, Copz1, Cox14, Cpne3, Cpq, Cstb, Ctdsp1, Cth, Ctsh, Cuta, Cyb5a, Cyp2a2, Cyp2c6, Cyp2e1, Cyp3a18, Cyp3a23-3a1, Cyp51, Cyp7a1, Daam1, Dcn, Ddx6,
Decr1, Dhrs1, Dhrs3, Dio1, Dnajc12, Dpys, Dram2, Echs1, Eef1b2, Egfr, Egr1, Ehhadh, Eif2s1, Eif2s2, Eif3a, Eif4ebp1, Eln, Emc3, Entrep1, Ephx1, Fabp7, Fam3a, Farsb, Fbxo9, Fcgrt,
Fetub, Fgb, Fkbp11, Flna, Fmo1, Fth1, Furin, Gabarap, Gars1, Gc, Gda, Glyatl2, Gsap, Gstp1, Hcfc1r1, Hectd1, Herpud1, Hhex, Higd2a, Hipk1, Hp, Hpn, Hprt1, Hrg, Hsbp1,
HSD3B, Iah1, Iars1, Idi1, Immt, Irf2bpl, Itih3, Itih4, Jun, Kansl2, Kdelr1, Klf9, Klkb1, Kmt2b, Kynu, Lamp2, Lgals8, Lman1, LOC685548, Lrpprc, Mag, Manf, Map2k5, Map4k3, Marchf6,
Marf1, Mat1a, Mbl1, Mgp, Mgst1, Mrfap1, Mrps16, Mrps18b, Mrps35, Mst1, Mterf4, Mtr, Myadm, Myh9, Ncln, Ndufa5, Ndufb11, Ndufb8, Ndufs7, Nedd4, Nme3, Notch2, Npm1, Nr0b2, Nr2f2,
Nudt7, Nupr1, Orm1, Osgin1, Oxa1l, Pck1, Pdia5, Pfkfb1, Phpt1, Pigr, Plau, Plg, Pnrc1, Pold4, Polr2i, Pon1, Ppp2r1b, Ppp3ca, Ppp4r3a, Prdx1, Prelid1, Proc, Prodh2, Prph, Psma4,
Psma6, Psmb10, Psmb3, Psmb7, Psmd2, Psmd6, Psme1, Pxmp2, Rab29, Rac1, Rad23b, Rarres2, Reep6, Reln, Retsat, Rida, Rnase4, Rnf10, Rnf114, Rnls, Rpl10, Rpl12, Rpl18, Rpl23, Rpl39,
Rpl6, Rps10, Rps11, Rps15, Rps19, Rps20, Rps3a, Rps6, Rps8, Rrbp1, Sar1b, Sc5d, Scp2, Sdf2l1, Sec11a, Sec31a, Selenbp1, Selenof, Serpina10, Serpina3c, Serpina3n, Serpina7, Serpind1, Serping1, Sert1,
Shmt2, Slc10a1, Slc22a1, Slc25a33, Slc38a2, Slc38a4, Slc6a13, Slco2b1, Smad5, Sod1, Son, Sparc, Sparcl1, Spcs3, Srrm2, St3gal6, Steap3, Stmp1, Stt3b, Sult1b1, Sult1e1, Taldo1, Tars1, Tceal9, Thada,
Tjp1, Tmbim6, Tmed10, Tmem126a, Tmem14c, Tmem176a, Tmem205, Tmem223, Tmem256, Tnfsf12, Tns1, Tob2, Trappc1, Trim28, Tsku, Txn1, Txnip, Ubl4a, Uqcc2, Uqcrh, Urah, Usf2, Vdac3, Vkorc1, Vps29,
Vps9d1, Wbp1l, Wbp2, Wdr83os, Wfdc2, Xylb, Ypel3, Zfp36, Zfp36l1

Down-regulated or lower (291):
Tmem97, Adora3, Hacd2, Plekhb1, Aspg, Sigmar1, Pttg1ip, Cmc1, C13h1orf115, Nfe2l2, Hspb3, Cpb2, Dnpep, Zc3h15-ps3, Ppp2ca, Ephx2, LOC120101643, Tst, Apoc1, Cmbl, Scarb1, Tprg1l, Pdia4, Cldn3, Perp,
Ugt2b15, Ddc, Msmo1, Acaa2, Psme2, Uqcrc2, Cyp1a2, Pon2, Nsdhl, Ndfip1, Ttn, Popdc2, Hspa5, Mgat4b, Apoa5, Ftcd, Dynll2, Vps25, Enpep, Kcna2, Rbm25l1, Arl6ip5, Mrpl15, Acy1, Lamp1,
Apoa2, Slc22a7, Rhoa, Rab5if, Tmed9, Hspb8, Pnp, Snw1, Hmgcs1, Fads1, Kgd4, Vps51, Comt, Csad, Bkgd, Gdi2, Dgat2, Pcca, Nt5e, Smim14, Rbm8a, Dohh, Cyp2f4, Maob, Npc2,
Sds, Tmpo, Lhpp, Mxd4, Tmed2, Pccb, UGT1A6, Ppp1r3c, Cycs, Pcbp1, Atp5f1c, Ldha, Copa, Atp5f1a, Mal2, Bckdhb, Psma5, Akr1c14, Fabp1, Cops4, Echdc2, Rpsa, Ahcy, Ntmt1, Vdac2,
Pitpnb, Hnrnpk, Pecr, Serf2, Mpst, Bri3, Azgp1, Atp5mc3, Cdipt, Ppcs, Gstm1, Gsta3, Ip6k1, Cp, C3, Apoe, Peli1, Hspa8, Kansl1l, Nr1h3, Rhot1, Tmed7, Pxmp4, Mvd, Gbe1, Gnmt,
Secisbp2l, Slc38a3, Emc10, Gamt, Mtarc1, G0s2, Atp5f1d, Pkig, Pbld1, Dusp2, Tcp1, Spp2, Me1, Psmc2, Hspe1, Ugp2, Mrps23, Cdk1, Adss2, RT1-Da, Ubl3, Clta, Pgk1, Rdh16, Pgrmc1,
Chpt1, Rpl10a, Mrpl28, Cul3, Lypla1, Aldh3a2, Atp5mc1, Tsc22d1, Hmgcr, Suclg1, Uba2, Psmb4, Phb2, Hsd17b10, Pgam1, Slc37a4, Cpt1a, Hao2, Gstt3, Ak2, Stmn1, Nlgn2, Micos10, Uox, Hnrnpm,
Icam1, Dynlt3, Sypl1, Chchd3, Rnf103, Hadh, Hadhb, Ak3, RT1-DMb, Rrp7a, C10h5orf15, Dus1l, Copb2, Acadm, Ldhal1, Glod5, Fasn, Hibadh, Rab17, Pts, Rheb, Tat, Rps17, Serp1, Rtcb,
Pmvk, Glul, Serpina3m, Dnaja2, Acads, Sdhb, Ndufb5, Cisd1, Raly, Phlda3, Mpc1, Mogs, Rfk, Hnrnpf, Pacc1, Tram1, Tacr1, Ddx1, Dpyd, Hoga1, Use1, Msrb1, Csrp1, RGD1564906, Dusp3,
Cd74, Adam10, Gsta2, Cyp2c11, Pah, Napa, Fbxw5, Hsd17b6, Psmd5, Usp3, Rbis, Mtarc2, Otc, Samm50, Gls2, Tsen34, Acly, Scn4a, Myd88, Pdia3, Pcyt2, Ebpl, Swi5, Abcc2, Ccl6,
Eif4a1, Acsl1, Inhbe, Yipf1, Cyp2c22, Lcat, P4hb, Cdc50a, Atp6v0b, Calm2, Insyn1, Insig2, Pgap6, Rbp1, Vtn, Hmga2, Vmp1, Adra2b, Ndufv2, RGD1565157, Stac3, Sult1a1, Ninj1, Grhpr, Cfi,
Sod2, Sumo3, Nme2, Esd, Cdo1, Tubb4b, Urod, Fmo5, Pklr, Bola1, Mrpl16, Cxcl9, Mcee, Dstn, Sult2a1

Set: Lomustine-8.75 mg/kg in Corn Oil-Rat-Liver-1d
